# MD-II-008-P

Organism: Homo sapiens
Source: Enrichr library LINCS L1000 Chem Pert Consensus Sigs
Set type: genes differentially expressed after treatment with a drug or compound
Resource: https://maayanlab.cloud/sigcom-lincs/#/Download

Up-regulated or higher (243):
ABHD3, ABHD4, ADM, ADRM1, AGO2, AHSA1, AKR1B10, AKR1C1, AKR1C2, ANXA5, APOC1, ARC, ARHGAP17, ARID4B, ATF3, ATG101, ATP6V0B, ATP6V1G1, BAG3, BAMBI, BASP1, BCAS2, BMP7, BTG1, BTG3,
C1QA, C1QB, CACYBP, CBR3, CD163, CD38, CD55, CDC25A, CDKN1A, CDKN2AIP, CEMIP, CHORDC1, CKS2, CLU, CSRP1, CTH, CTSL, CXCL12, CXCL13, CXCL9, CYB5R1, DDIT3, DDIT4, DLK1, DNAJA1,
DNAJB1, DNAJB4, DNAJB9, DNAJC2, DUSP1, DUSP2, DUSP5, ECM1, EGR1, EGR3, EIF4A3, EIF5, ELANE, ENPP1, FAM53C, FHL2, FKBP11, FOLR1, FOS, FOSB, FOSL1, FOXO1, FTH1, FZD10, GABARAPL1,
GABPB1, GADD45A, GADD45B, GAL, GAREM1, GCLM, GEM, GLA, GLRX2, GMFG, GNAS, GRPEL1, HBEGF, HECA, HERPUD1, HLA-DQA1, HMOX1, HSP90AA1, HSP90AB1, HSPA1A, HSPA2, HSPA4L, HSPA5, HSPA6, HSPA8,
HSPB8, HSPD1, HSPE1, HSPH1, HTATIP2, ID1, ID2, ID3, IER2, IER5, IFRD1, IL11, IL33R, JMJD6, JUN, JUNB, KCMF1, KCTD5, KIF14, KLF4, KLHL21, KYNU, LAPTM4B, LAPTM5, LIMS1,
LYPD3, MAFB, MAP1LC3B, MCL1, ME1, MMP3, MOSPD1, MRPL18, MS4A4A, MSX1, MT1E, MT1F, MT1G, MT1H, MT1HL1, MT1M, MT1X, MT2A, MTHFD2, NAA16, NAMPT, NEU1, NID1, NOP2, NPL,
NR4A1, NR4A2, NR4A3, NRCAM, NUDT9, NUP58, NXF1, ODC1, OLFML3, ORC6, OSER1, PCSK1, PELI1, PGD, PHLDA1, PKIA, PLIN2, PMAIP1, PNP, PPIF, PPM1D, PPP1R15A, PRTN3, PSMD12, PSMD14,
PSMD6, PTGES3, PTP4A1, RBBP6, RGS1, RGS2, RHCG, RNASET2, RND3, RNF114, RSRC2, S100A10, S100A7, SAT1, SELE, SERPINA3, SERPIND1, SERPINF1, SERPING1, SERPINH1, SFN, SFPQ, SGK1, SIK1, SLC20A1,
SLC30A1, SLC3A2, SLC75A1, SOX11, SPAG9, SPARCL1, SPHK1, SPRR3, SQSTM1, SRGN, SRSF7, STIP1, SUCO, TARP, TCEAL9, TCP1, TDO2, TENT5A, TEX10, TIMP3, TMEM255A, TMEM70, TNFRSF12A, TSPYL2, TWIST1,
TXN, TXNL1, TXNL4B, TXNRD1, UBB, UBE2S, UCHL1, UGDH, XBP1, YBX1, YRDC, ZBTB10, ZEB1, ZFAND5, ZFP36, ZNF165, ZNF331, ZNF394

Down-regulated or lower (248):
KLHL9, KRT14, SPATA20, PNMA2, IRS1, PYROXD1, TREM1, SORBS2, CKB, PKP4, GSPT2, DAPK1, TNIP1, CTDSPL, CBR4, CXCL1, PSD3, OXLD1, HLTF, ERBB2, AP1G2, SHTN1, SOX4, SKP2, CKLF,
MME, BST2, PLAAT4, GSTT1, CA12, CCNA2, AKR7A2, CES2, SLC35E2B, BTBD3, FARP1, SKAP2, RASGRP1, PLCL2, NPTN, THYN1, SPINK1, AUTS2, TNFAIP8, SPINT2, KCTD12, LTBP1, NUDT6, PCLO, RPS4Y1,
SREBF1, APMAP, MLPH, NFIB, UGT2B28, CBX7, CLK2, HMGN3, PLS1, ACD, GSTM3, DPYSL2, ARHGEF40, DCK, EHF, MID1, MYO5C, PLIN1, BIRC3, DCUN1D4, CDC42EP3, MGP, CXCL5, TIMM9, SFRP1,
RNF128, ATXN7L3B, PAPSS1, MX2, MX1, TBL1X, C2CD5, PLGRKT, TTC3, MTMR11, GRAMD4, RIN2, CX3CL1, MYRF, ACTR1B, MINDY1, PDLIM4, NCKIPSD, TMEM106C, NPR3, TNFSF10, TP53I3, IFT57, NHERF1, GAS7,
MXRA5, AK4, NOTCH2, TMEM168, TMC5, NRIP1, IQGAP2, ACSF2, DTX4, ADD3, PRSS12, TMPRSS3, OXA1L, AKAP11, TNS3, CYFIP2, CDKN1B, ABHD10, XAF1, TMEM135, RFC4, ENO2, LGALS2, CLEC5A, NAV2,
TNFAIP2, ADO, DIPK1A, MRTFB, SORD, EFEMP1, PLK1, ATP6V0E2, CBY1, MRPL34, CEACAM6, ENPP4, ACKR3, SLC4A4, ADGRG6, SALL2, CANT1, NAP1L3, ANXA3, AQP9, GABRP, JAG1, LGALS3BP, ERBB4, FTO,
AP3M2, ADIPOQ, AKAP1, ENC1, NACC2, POSTN, DDX60, NAB1, TCN1, PARP2, TRIM44, PLXNB2, CLMN, SIRPA, MAGEF1, IFI44, KDM5D, TOP2A, ISL1, SCNN1A, PIK3C2B, BBS1, DCPH1, ALOX5, ZBED5,
HAUS4, SEPHS1, MREG, ADAR, KRT19, CPOX, FKBP1B, IGFBP3, EIF1AY, EHD2, ANXA4, SSX2IP, B4GALT6, BCL2L2, PRODH, CALB1, PRMT2, SOX9, BHLHE41, MAGED1, F5, PLPP2, HMG20B, SVIL, G0S2,
PROM1, NR2F6, PDGFC, DHRS1, KCNK3, ANG, CHN2, PTGIS, TMEM223, DUSP4, LANCL1, EPHX2, SELENBP1, DAG1, KRT7, PALLD, LPCAT1, ADA, RAB25, HMGN4, ARHGAP29, NREP, B4GAT1, BAD, WFDC2,
QPCT, JADE2, ACP6, TMEM63A, PEX11B, METTL17, HOXA10, SUV39H1, TACSTD2, LY75, CCL20, DAAM1, FGFR3, RFNG, AP1M2, TMCC1, SORL1, OLFM4, SDC4, PIN1, ZBTB18, NFKBIA, ALCAM
